Organism: Homo sapiens
Source: Enrichr library LINCS L1000 Chem Pert
Set type: genes differentially expressed after treatment with a drug or compound
Resource: https://clue.io/

Up-regulated or higher (179):
EP300, CDH15, IGHM, BTNL2, ADCYAP1, HNRNPAB, CEP68, JPT2, ITGA5, AMDHD2, BRCA2, CALM3, CD81, ANKRD12, TRIM13, RFC2, AVEN, ARHGAP35, PRCP, GRM1, KNL1, KXD1, AURKA, SPATA6, ARL6IP1,
SIRT3, MELK, UBE2C, CACNA1G, TMEM258, GAPDH, IPO7, CHD1L, CCL25, BAG4, CHMP1B, GTF2E2, CRELD2, CASKIN2, HSP90B1, GRN, MIA2, SMC1A, IMPG1, ABCA1, NREP, FBL, SH3BP5, GOLGA2, ADAM10,
COL1A1, ITGB5, TERF2IP, COPZ2, HEMK1, CRTC3, REEP5, UBE3B, AKAP8L, ITGA6, FERRY3, CACNA1I, CDHR1, RHOA, ADH5, AQP1, FGF5, PPAN, ACTG1, C11orf71, PPP1CC, CD84, KIRREL1, ASRGL1, COX16,
ZC3H7B, AMZ2, TBC1D1, NOTCH1, MBNL1, ATG4B, ACSBG1, COG7, LARP1, SYNGR3, PROM1, DAZAP2, EHMT1, HSPH1, IFNA14, STIMATE, CRCP, SLC66A2, CCR9, NOP16, ATRAID, CCL5, B3GALT1, PKP3, PRAF2,
BMP8A, ERLIN1, CTRB2, SLC27A3, FAM13B, ERGIC3, BATF, DTL, FAIM, UBQLN2, CHRNA9, DPM2, CCDC59, TFDP2, ELAVL1, CTBP2, PTK2B, CPD, PCLAF, DVL1, CNTNAP2, APEH, ENSA, CLU, EPOR,
C11ORF48, CREBL2, APBB2, CHIT1, BCL2L14, CRKL, TLCD3A, AKR1B1, CFH, C5, AKAP9, LOXL1, FBXL12, PAX4, NTRK2, DICER1, LAP3, AASS, TAF4, PPARG, PNLIPRP2, CLN3, AP2S1, CNPY2, RENBP,
HNF4G, MTHFD2, LYRM1, CAT, BNC2, CRY2, ZNF586, NUSAP1, HSD17B11, ASB4, CNIH3, CAPN10, EN1, BSPRY, PLCE1, DDX31, SNHG20, RITA1, LOX, REG1CP, HOMER2, AMT, MVB12B, ALDOB, CYLD,
CLTA, ABAT, DAP, CD40

Down-regulated or lower (99):
- ACAT1 (acetyl-CoA acetyltransferase 1)
- ADAMTS2 (ADAM metallopeptidase with thrombospondin type 1 motif 2)
- ADO (2-aminoethanethiol dioxygenase)
- AFM (afamin)
- AGGF1 (angiogenic factor with G-patch and FHA domains 1)
- ALDH6A1 (aldehyde dehydrogenase 6 family member A1)
- ALDOA (aldolase, fructose-bisphosphate A)
- ALDOC (aldolase, fructose-bisphosphate C)
- AMELY (amelogenin Y-linked)
- ANKHD1 (ankyrin repeat and KH domain containing 1)
- AP3S2 (adaptor related protein complex 3 subunit sigma 2)
- APOBEC1 (apolipoprotein B mRNA editing enzyme catalytic subunit 1)
- APRT (adenine phosphoribosyltransferase)
- ARAP2 (ArfGAP with RhoGAP domain, ankyrin repeat and PH domain 2)
- ARID3B (AT-rich interaction domain 3B)
- ARL1 (ARF like GTPase 1)
- ARL6IP4 (ARF like GTPase 6 interacting protein 4)
- ARSD (arylsulfatase D)
- ASGR1 (asialoglycoprotein receptor 1)
- ASMT (acetylserotonin O-methyltransferase)
- ATP2A3 (ATPase sarcoplasmic/endoplasmic reticulum Ca2+ transporting 3)
- ATP2B1 (ATPase plasma membrane Ca2+ transporting 1)
- ATP6V0C (ATPase H+ transporting V0 subunit c)
- ATP6V0E1 (ATPase H+ transporting V0 subunit e1)
- ATP6V1D (ATPase H+ transporting V1 subunit D)
- ATP8B4 (ATPase phospholipid transporting 8B4 (putative))
- ATP9A (ATPase phospholipid transporting 9A)
- B4GALT7 (beta-1,4-galactosyltransferase 7)
- BABAM2 (BRISC and BRCA1 A complex member 2)
- BAD (BCL2 associated agonist of cell death)
- BAIAP3 (BAI1 associated protein 3)
- BAZ2A (bromodomain adjacent to zinc finger domain 2A)
- BBIP1 (BBSome interacting protein 1)
- BCAT1 (branched chain amino acid transaminase 1)
- BCL6 (BCL6 transcription repressor)
- BEND5 (BEN domain containing 5)
- BMP3 (bone morphogenetic protein 3)
- BMP7 (bone morphogenetic protein 7)
- BRD4 (bromodomain containing 4)
- CACNG2 (calcium voltage-gated channel auxiliary subunit gamma 2)
- CCDC33 (coiled-coil domain containing 33)
- CCDC40 (coiled-coil domain 40 molecular ruler complex subunit)
- CCHCR1 (coiled-coil alpha-helical rod protein 1)
- CCL22 (C-C motif chemokine ligand 22)
- CD3G (CD3 gamma subunit of T-cell receptor complex)
- CD4 (CD4 molecule)
- CD80 (CD80 molecule)
- CDC34 (cell division cycle 34, ubiquitin conjugating enzyme)
- CDS2 (CDP-diacylglycerol synthase 2)
- CHD3 (chromodomain helicase DNA binding protein 3)
- CLDN18 (claudin 18)
- CLEC1B (C-type lectin domain family 1 member B)
- CLINT1 (clathrin interactor 1)
- CNOT4 (CCR4-NOT transcription complex subunit 4)
- COPB2 (coat protein complex I subunit beta 2)
- CTNNA1 (catenin alpha 1)
- DBP (D-box binding PAR bZIP transcription factor)
- DCP1A (decapping mRNA 1A)
- DCPS (decapping enzyme, scavenger)
- DDB2 (damage specific DNA binding protein 2)
- DSP (desmoplakin)
- DUSP14 (dual specificity phosphatase 14)
- DYRK1B (dual specificity tyrosine phosphorylation regulated kinase 1B)
- EED (embryonic ectoderm development)
- EGFR (epidermal growth factor receptor)
- ELK4 (ETS transcription factor ELK4)
- ESRP2 (epithelial splicing regulatory protein 2)
- GNAS (GNAS complex locus)
- GNAT1 (G protein subunit alpha transducin 1)
- GNPAT (glyceronephosphate O-acyltransferase)
- GPC4 (glypican 4)
- GPR161 (G protein-coupled receptor 161)
- GRIK3 (glutamate ionotropic receptor kainate type subunit 3)
- HAND2 (heart and neural crest derivatives expressed 2)
- HESX1 (HESX homeobox 1)
- HMMR (hyaluronan mediated motility receptor)
- IDH3A (isocitrate dehydrogenase (NAD(+)) 3 catalytic subunit alpha)
- IPO13 (importin 13)
- KIF14 (kinesin family member 14)
- LPGAT1 (lysophosphatidylglycerol acyltransferase 1)
- LSM14A (LSM14A mRNA processing body assembly factor)
- MNAT1 (MNAT1 component of CDK activating kinase)
- MRPL19 (mitochondrial ribosomal protein L19)
- NT5DC2 (5'-nucleotidase domain containing 2)
- P2RY14 (purinergic receptor P2Y14)
- P2RY2 (purinergic receptor P2Y2)
- POP4 (POP4 ribonuclease P/MRP subunit)
- PTPRF (protein tyrosine phosphatase receptor type F)
- PUM2 (pumilio RNA binding family member 2)
- RBCK1 (RANBP2-type and C3HC4-type zinc finger containing 1)
- RETREG2 (reticulophagy regulator family member 2)
- RNH1 (ribonuclease/angiogenin inhibitor 1)
- SLC75A1 (solute carrier family 75 member 1)
- TBC1D31 (TBC1 domain family member 31)
- TMCO1 (transmembrane and coiled-coil domains 1)
- TP53BP1 (tumor protein p53 binding protein 1)
- TRAPPC6A (trafficking protein particle complex subunit 6A)
- TUBB6 (tubulin beta 6 class V)
- YRDC (yrdC N6-threonylcarbamoyltransferase domain containing)

Set: CPC006 MCF7 6H-elesclomol-10.0
